# PPRC1

Organism: Homo sapiens
Source: CM4AI KOLF21J CRISPRi Gene Perturbation Atlas, Harmonizome

Up-regulated genes (231):
ABCA8, ABCD2, ADAM20, ADRB3, AKR1E2, AMDHD1, AMER2, ANKRD1, ANKRD2, APOLD1, ASIC3, ATP13A4, ATP2B3, ATP5IF1, BLOC1S4, BMP5, BOD1, BRD10, C2CD4B, C2orf66, CADM1, CALML4, CARD18, CCDC122, CCDC152,
CCIN, CCNO, CD19, CD79B, CD8A, CES4A, CFAP74, CHMP5, CHST5, CIMAP1D, CISH, CLDN5, CLDN9, CLEC14A, CLOCK, CMTM5, CNGB1, CSDC2, CYP3A4, DDX53, DEFB124, DEFB131B, DISP1, DLX4, DNMT3A,
DRD2, DUXB, DYNLRB2, EBF3, EDN3, EGR2, ELF4, ENDOU, ENTPD6, EPHB3, EPPIN, F7, FAM151A, FBXL5, FCRLB, FGF4, FN3KRP, FPR2, FXN, GADL1, GALR3, GATA4, GH1, GHDC, GLS2,
GLUD2, GNB4, GOLGA8M, GPD1, GPR22, GSTT4, H1-8, H2BC1, H2BC11, HGD, HKDC1, HRH4, HTRA4, IL10RA, INHBB, IRF5, ITGB8, IZUMO1, KAZALD1, KCNN4, KIAA2012, KLHL24, LCN15, LGALS2, LIPJ,
LOC124900192, LOC124904411, LOC124904542, LPAR5, LRPAP1, LRRC23, LRRC46, LRRN4, LRTM3, LY6L, LY6S, LYNX1, MAGEB17, MAP4K3, MARCHF9, MASP2, MEGF6, MEIOSIN, MFF, MMP20, MRM1, MS4A7, MSMP, MUCL1, MYBPHL,
MYH8, NAA16, NHERF4, NIN, NKAIN3, NLRP4, NOG, NOVA1, NPC1L1, NPFF, NPIPB7, NPPA, NTRK1, NTSR2, NUP42, OC90, OCSTAMP, OMP, OPRM1, OPTC, OR14A16, OR51I2, OR5P3, ORAI1, OTUD6A,
OXT, P2RX2, PAMR1, PARP10, PAX7, PCDHB13, PCDHGA4, PCDHGA9, PDC, PECAM1, PGA5, PHOX2A, PLAAT4, PLGLB2, PNLDC1, PNOC, POF1B, POU4F3, PRAP1, PRKCE, PRND, PRRC2B, PRSS22, PSMA6, PTCRA,
PTGER2, RAB21, RAB44, RASSF10, RGCC, RGPD3, ROPN1L, ROS1, RPAP3, SAMD7, SBSPON, SCIMP, SELP, SERPINB5, SIDT1, SLC16A6, SLC25A14, SLC2A2, SLC51B, SLC6A4, SLFN11, SMIM38, SMPD1, SOSTDC1, SPAG6,
SPATA22, SPDEF, SPDYC, SPIN2B, SPOCK2, SSTR5, STMN1, STX11, SYT5, TEX12, TEX261, TIMD4, TLDC2, TLR6, TMCO2, TMEM132C, TMEM132E, TMPRSS11F, TMPRSS6, TNFRSF6B, TNIP3, TRIM72, TRPM5, TRPM8, TUBA1B,
TXK, TYROBP, USP43, UTS2B, ZFYVE1, ZSWIM5
